Set: Mepireserpate
Species: Homo sapiens
Database: Enrichr library LINCS L1000 Chem Pert Consensus Sigs
Set type: genes differentially expressed after treatment with a drug or compound
Resource: https://maayanlab.cloud/sigcom-lincs/#/Download

Up-regulated or higher (246):
TMEM100, KLK8, MAPKAPK2, KRT1, NUP85, COXFA4L2, ZKSCAN1, RAD23B, CYB5A, SCN3A, SERPINB3, NKG7, HLA-DMA, ID4, TAOK3, KLK5, TNC, TNFSF10, PTN, AMZ2, CKB, SRC, MLPH, CLCA2, HOPX,
HPGD, PRF1, C1S, IDH1, NES, IGFBP6, ACTC1, AK1, HACD1, MSRB2, NAPA, GRIA2, TGM2, RAB4A, ANKRD10, ALDH1A1, FIS1, IFITM2, CD81, WBP2, LRIG1, FGF9, SCGB2A1, ALDH1A2, CX3CR1,
SIAH2, TNNT1, SCD, HSPB8, GABBR1, CWH43, PKM, SERPINB2, MSMB, ADAMTS5, YBX3, VAT1, MEOX2, CSTA, GSTA4, CRYAB, LGALS8, MKNK1, CAMK1, PLP1, HOXA11, AMDHD2, GCLC, C1QTNF3, KRT6A,
SPON1, PPIC, DMPK, GSAP, ACACA, PRDX1, OSR2, MYLIP, HOXB2, KRT15, MKRN1, CXCL13, TPSAB1, EDEM1, CYP7A1, DUSP2, LPXN, PRUNE2, SMARCD3, P2RY14, RAB38, LSS, ARF5, EDNRB, SFTPB,
SFN, JPT1, SFRP4, PLPP3, GDE1, NEK7, HMOX1, KRT14, TARP, SLC6A8, SERPINB4, SCNN1A, SHISAL1, KIF20A, PPP1R15A, SERPINI1, CRABP2, ATP2B4, LTF, ADRB2, TRIP6, GADD45G, BPGM, MXRA7, FASN,
ITGA7, MET, TPSB2, EGR3, TTN, IRS2, P4HB, ETNK1, DCLK1, CAP2, KCNN2, AHNAK2, PAGE4, TMSB15A, ENPP2, ALDH3A1, MYH3, AKAP7, COG5, AHCYL1, FKBP11, AR, IFITM3, PBXIP1, TRIM16,
IFI27, CRCT1, C2CD5, ME1, MPPED2, BASP1, COPE, GYPC, PMP22, LRP10, FBLN1, TNNC2, TMEM255A, CPSF4, RNF167, GOLM1, AMACR, EFR3A, LGALS3, HMGCS1, TLE1, GZMA, SCGB2A2, ECHDC2, INSIG1,
G6PD, NKX3-1, NR1H2, SLC1A3, CHRDL1, NUPR1, SPARCL1, HAVCR1, PDZK1, CDC20, RXRA, NT5DC2, TM7SF2, MAGED1, NOP53, KLRK1, LIMA1, SERPINF1, E2F2, ALOX5AP, CDKN2A, PLEKHA5, SLC39A6, SETD5, TMPRSS11E,
GJA1, DES, MICAL3, RBM38, DUSP14, KANK2, USP18, ATP11B, MRPS7, SULT2B1, IL1A, ABCG2, ENO2, UBA1, NPTN, P2RX4, AGT, IDI1, CA11, MID1, SOX11, NLGN1, FAM3C, CDK8, DPP4,
CAPG, CA12, KLK3, PDHX, ELP1, IMPA2, CST7, UGDH, BSG, NRN1, ATP6V1D, UBL3, SCGB1D2, KRT18, KLK2, AKR1B10, ALDH1A3, TSC22D1, RNH1, CDK19, PDE4DIP

Down-regulated or lower (248):
ACKR3 ACOT9 ADD3 ADGRF5 ADGRG6 AHCY AIMP2 ALB ALDOB ANK3 ANXA1 ANXA10 AOC1 AREG ATF3 ATIC ATP10B ATP2A3 ATP6V0B AZIN1 BCAS1 BCAS2 BGN BIRC3 BMP6
BRD4 C7 CBFB CBX3 CCL21 CCN1 CCNH CD302 CD4 CD40 CD93 CDCA4 CDH11 CEACAM5 CEACAM6 CEBPD CEMIP CHMP4A CHRNA3 CLDN10 CLTB CNBP CNPY3 COLEC11 COQ8A
COTL1 CPE CPT1A CRABP1 CSGALNACT2 CTNNAL1 CXADR CXCL12 CXCL14 CXCL8 CYBA CYCS CYTIP DCTPP1 DDR2 DDX21 DEFA4 DENND1A DHRS2 DKK1 DKK3 DLC1 DLK1 DMBT1 DNAJB1
DNAJC12 DNASE1L3 DSCC1 DUOX2 E2F3 EEF1E1 EIF5A EPB41L4B F2RL1 FA2H FABP1 FGFR2 FKBP5 FRZB FSCN1 G0S2 G3BP1 GALC GCA GGH GNAS GNG5 GPC5 GPX2 GRK5
GSTM3 GUCY1A1 HAMP HAT1 HK2 HMGN3 HOXC6 HPRT1 HSD11B2 HSD17B2 HSPH1 ICAM2 ID1 ID3 IFRD2 IGFBP5 IL1R1 IL27RA IL6ST IL7R INSR ISYNA1 ITM2C JAG1 KAT6B
KLF7 LAMP5 LANCL1 LAP3 LGALS4 LRRFIP1 LSM5 LTBP1 LY75 LYZ MAGEA1 MAGEA12 MAGEA3 MAGEA6 MARCKSL1 MBNL1 MECOM MFAP3L MMP3 MPC1 MPO MT1F MT1G MT1H MT1HL1
MT1M MT1X MT2A MUC13 MUC5AC MXRA5 MYL9 NELL2 NPHS2 NPTX2 ODC1 P2RX5 PABPC3 PCDH9 PDCD4 PDE10A PDE1A PDE8A PDZD8 PF4 PHF20 PKIA PLAC8 PLCB4 PLIN2
PLK1 PLLP PLS3 PLSCR3 PPP1R16B PPT1 PRDX4 PRKAR2B PROM1 PRPS2 PRR15L PRSS3 PTDSS1 PVALB RANBP6 RAPGEF5 RASL11B RBP1 RGS5 RIOX2 ROBO1 RPS27L RRP12 S100A8 S100P
SAP30 SCG2 SERPINE1 SHB SIM2 SLC12A2 SLC20A1 SLC25A32 SLC2A10 SLC38A2 SLC39A14 SLC39A4 SLC39A8 SLCO3A1 SORL1 SPINK1 SQOR SRPRB STC1 STEAP3 SYNPO TCIM TCP1 TDRD12 TGFA
TGFB2 TGIF2 THBD THBS1 THY1 TIMM9 TLR5 TMBIM1 TMEM176A TMEM176B TOB1 TSPAN8 TSPYL5 TWIST1 UBE2C UBQLN2 UCP2 UMOD USP22 VNN1 VTCN1 XPNPEP1 ZNF239
